Organism: Homo sapiens
Source: Enrichr library LINCS L1000 Chem Pert
Set type: genes differentially expressed after treatment with a drug or compound
Resource: https://clue.io/

Up-regulated or higher (17):
- SH3BP5 (SH3 domain binding protein 5)
- AP1M2 (adaptor related protein complex 1 subunit mu 2)
- P4HTM (prolyl 4-hydroxylase, transmembrane)
- ARHGAP28 (Rho GTPase activating protein 28)
- ARID3B (AT-rich interaction domain 3B)
- HCG4 (HLA complex group 4)
- SMNDC1 (survival motor neuron domain containing 1)
- ALDH3B1 (aldehyde dehydrogenase 3 family member B1)
- ABCA6 (ATP binding cassette subfamily A member 6)
- CDK1 (cyclin dependent kinase 1)
- LARP1 (La ribonucleoprotein 1, translational regulator)
- PEA15 (proliferation and apoptosis adaptor protein 15)
- HSPA13 (heat shock protein family A (Hsp70) member 13)
- CARMIL1 (capping protein regulator and myosin 1 linker 1)
- LINC01565 (long independently transcribed non-coding RNA 1565)
- FAIM (Fas apoptotic inhibitory molecule)
- AMZ2 (archaelysin family metallopeptidase 2)

Down-regulated or lower (16):
- BEX4 (brain expressed X-linked 4)
- ZNF821 (zinc finger protein 821)
- PRDM5 (PR/SET domain 5)
- ZNF83 (zinc finger protein 83)
- INF2 (inverted formin 2)
- APEH (acylaminoacyl-peptide hydrolase)
- ANO10 (anoctamin 10)
- TANC2 (tetratricopeptide repeat, ankyrin repeat and coiled-coil containing 2)
- TALDO1 (transaldolase 1)
- CUL4B (cullin 4B)
- ACSL1 (acyl-CoA synthetase long chain family member 1)
- JMJD7 (jumonji domain containing 7)
- CCL17 (C-C motif chemokine ligand 17)
- SRCAP (Snf2 related CREBBP activator protein)
- AFF1 (ALF transcription elongation factor 1)
- CHAC1 (ChaC glutathione specific gamma-glutamylcyclotransferase 1)

Gene list: CPC006 HA1E 6H-ikk-3 inhibitor ix-6.0
